# dydrogesterone-2156

Organism: Homo sapiens
Source: Harmonizome dataset CMAP Signatures of Differentially Expressed Genes for Small Molecules
Set type: small molecule perturbation
Association: gene-small molecule associations by differential expression of gene following small molecule perturbation
Measurement: gene expression by microarray

Increased expression (98):
ABCA1, ABCG1, ADAM8, AGRP, AHNAK, ALDH3B1, ALK, APOE, APOH, AQP9, C11orf16, CACNG4, CADM3, CALM3, CAMK4, CAMSAP1, CAMSAP2, CASZ1, CCND1, CLIP2, CNGB1, CRISPLD2, CSRP2, DMWD, DNAJC6,
DNASE2, DPYSL3, EEF2KMT, EHD3, EIF1, EPX, EXO5, FBXO40, FBXW10B, FCAR, FGF2, FMO5, FZD1, H1-3, HAMP, HEXIM1, HLA-DMB, HOXA10, IGHG1, LILRA1, LIN7B, MAP1A, MC5R, MICAL2, MNMIP1,
MRPS18C, MT1H, MTA1, MTUS1, NAA60, NDE1, NFKB2, NPY2R, NR4A2, PDE4DIP, PDE6H, PGBD5, PIN1P1, PLAGL2, PRELID3A, PVR, RANGAP1, RAPGEFL1, REC8, RGS12, RGS14, RGS4, RUBCN, RUNDC3B, SH3TC1,
SIGLEC7, SIRPA, SIRPB1, SKAP1, SLC15A3, SLC1A3, SLC31A2, SPTAN1, STAB2, SULT4A1, SYNE2, TLN2, TMEM62, TMEM8B, TNFAIP1, TNFSF14, TTLL7, TUBB2A, TYMP, ZC3H7B, ZIC3, ZMYND8, ZNF862

Decreased expression (98):
POLR1F, EPHB6, LDAF1, EFNA3, HMGCS1, RIPK1, FOS, GPR27, EDAR, TEC, DNM3, KPNA5, CHRNA10, ERMAP, PTCD2, RHOBTB2, BPNT2, ZNF250, MOCS3, MTNAP1, TRIM25, LRP2, CLCN6, DFFB, TBC1D19,
SERPINB10, ABHD17B, TNNT1, SNAI1, DRAM1, CLEC4E, PIM2, RAB23, MBTPS2, ATG9A, BBOF1, DNMBP, ZNF254, GABRB2, ZNF225, B3GNT1, GTF2I, PDZD7, SERPINE2, ZNF219, AP5S1, RNF146, NEAT1, DGKG, RNF19A,
LOC729164, ZNF747, APOBEC3C, CTNNBIP1, OR12D2, TAGLN, ZSCAN16, DHCR7, ATP8B2, TLR4, SYCP2, HCAR3, TMEM209, DKK2, RAC3, CCDC186, PDPR, ZNF345, METTL16, SERPINI2, NEU1, INSIG2, DNAL4, TMEM53, GDPD3,
EGR2, RFXAP, ZBTB38, MAP3K8, GNG4, PDK1, ZNF10, ODF2, GSTA4, TMEM212, LINS1, ABITRAM, UBE2NL, ADM, GRIP2, ASH1L, GSTT1, CHPF, THBS3, UPB1, PLOD2, MYOZ3, NOCT
